Organism: Homo sapiens
Source: ChEA3 benchmark signatures
Content: genes that go up after a single transcription factor is knocked out, knocked down or overexpressed (GEO study)

Genes (515):
CD63 FEN1 HNRNPUL1 OAZ1 PSME2 ACTB MYL6 BSG GNA13 RPS8 KRT19 RPL18 TMEM205 ARF6 IRAK1 DSP MACROH2A1 LMNA CLU CAPNS1 CD164 RPS17 SYNGR2 DNAJC5 LLGL2
TMED9 DNAJB1 GIPC1 EDF1 S100A11 GRN LGALS3BP TMSB4X FTL EIF3C PSMC5 UBA52 EPHB4 SERPINH1 PRPF8 HNRNPA1 TRIM37 CGN SYNE2 ILF3 ABCG2 IFITM3 CALM3 TPD52L2 IDS
LMNB1 ARPC4 SLC1A5 FTSJ3 TXNRD1 NUCLEOLIN ATP6V0B PPP2R1A DEK EIF1 IFI35 NDUFA13 PGAM4 SAE1 H3-3B TRIM28 PCNA CDCA5 SEC61A1 NECTIN2 PARP12 U2AF2 SRSF3 MDH2 IFIT3
PFN1 VCP HSPD1 H1-0 SMC1A AGRN CFL1 SMARCD2 PSMD8 ADRM1 HCFC1 TAPBP QSOX1 MT-CO3 GRINA FLNB DDX39A RPL36 MYL12A SLC7A5 RAN EIF3B MRPL49 SPTSSA PPDPF
DYNC2I2 H2AZ1 NPM1 ANP32B RPN1 HM13 RANGAP1 CLIC1 PSMB5 CTSD RTN4 PSMB4 OAS1 UBE2D3 DDX3X DDX5 SULF2 RRBP1 FAU OAS3 TXNIP SHISA5 HEATR6 CRABP2 SFXN1
RHOB COX6C CCDC47 DLG5 ANKRD52 HINT1 UBE2Z DNAJA1 RPLP1 H2AC6 MBOAT7 SP110 CAPN1 SUPT5H CHMP1A SREBF1 SLC44A2 SRSF1 ADAR RXRA IFI6 BAG3 KRT18 RNF114 MORF4L1
CTSB RAD23B PFKL LARP1 MYO1E RPL12 SMG5 SMC4 TUBB4B TMEM132A AHSA1 MKI67 CERS2 RPL30 KPNA2 CTTN MTCH1 HNRNPD MT-ATP8 BCAP31 H1-2 PTP4A1 CPT1A TRIM56 MAPK6
KIF1C COX8A TBC1D9B SERPINA3 ZWINT MTA2 RPL32 PKM CYBA RPL13A TENT5A PCBP2 IFIT1 SZRD1 TPI1 DHCR24 ARHGDIA CCT3 PPM1G UBB RNF40 HNRNPAB GRB2 POLR2A SERPINA5
TRIM25 ANP32A ALDOA HELZ2 RPL15 H4C14 PRC1 EIF4A1 RPS21 PSMD4 EIF4H STOM ANLN LYPD3 RPS29 HNRNPU SAMD9 RPLP2 GAPDH SFPQ DNM2 KIF22 EIF5A ACTN4 BANF1
IGF2R MT-CO1 RIGI RPL37 PLOD3 UBE2S ATAD2 ISG15 CLDN7 BLVRB HSPA9 S100A10 PARD6B PTTG1IP PDCD6 SSR4 BAG6 PML SERBP1 CCT5 SNRNP200 UBE2L6 FADS1 SDHA PLSCR1
TFF1 PRELID1 RPL19 PI4KB HNRNPDL TRMT112 SQSTM1 ILF2 TACSTD2 HSPA1B ABCG1 RBM4 KPNB1 VDAC1 NHERF1 RCC2 IER5 PARP9 MYBL2 HMGB3 CYC1 PCBP1 IFI27 H2BC5 COX4I1
ITGA3 RPS15 H1-10 PARP14 TUBA1B SCARB2 MT-ND2 PRSS8 DDX60 CLDN3 ST3GAL1 SNRPB RPL28 TENT5C SRSF2 MKNK2 CD9 RMRP FKBP4 ENO1 STARD10 CALR HMGB2 CD81 DTX3L
MT-CO2 AP2M1 PPP1R15B ATP9A SMARCA4 IFIH1 DDR1 BRD2 SDF4 DYNLL1 RPS19 KIF23 SPTSSB RAP2C PPP1CA UBA1 RBMX BCAS3 PEDS1 FANCI OAS2 PIEZO1 H4C15 FZR1 SREBF2
USP18 DHCR7 PSME1 PTPRA HSPA5 SURF4 PTBP1 PPM1D PPIA PFKP STIP1 XBP1P1 DNMT1 AURKA PPIF TLK2 HSPB1 HNRNPA3 PRRC2B RPL41 OGFR AKT1 TMED3 RPS6KB1 H3-3A
IDH2 SF3B2 EEF1A2 ATP5F1B COPE HNRNPH1 ATP6AP1 STAT1 LSR NUMA1 DYNC1H1 SKA2 NQO1 DHRS2 XRCC6 RPS26 PLXND1 CDC42SE1 MPRIP RABL6 PSMB1 ABCD1 BST2 CCND1 MAPK3
TUBB3 IFITM1 GNB2 JPT1 GNAS PUF60 CSE1L LY6E UPF1 JUP TMEM150C RPL18A ATP2A3 EIF5 ARNT2 MYL12B TK1 CLPTM1 EIF4G1 UBE2C S100A9 HLA-E PSMD6 MYH9 CALM2
HLA-A PDIA4 LDLR MYH7B SPTAN1 RAB1B SLC3A2 LAPTM4A FUS FTH1 ZMYND8 HNRNPF HSPA1A RPS5 HNRNPC ERP29 NUP210 UBC HNRNPA2B1 ITGB5 RPS20 RRM2 STMN1 EEF1D HERC6
ATP5MC2 NEU1 ARPC1B RSL24D1 IFI30 PRPF6 IFIT5 FLNA SCRIB HSP90AB1 RPL37A CDC25B TMSB10 PLEKHB2 HLA-C RPL8 RBM8A APMAP EZR PDIA6 SERF2 HNRNPL ATXN7L3B SLC25A5 B2M
G6PD ITGB4 H2AX ST14 H2AJ EMP2 TBX2 RPS16 CHD4 SYTL2 NELFCD CCT7 LMAN2 PSMC3 SEPTIN9 MORF4L2 TPM3 TMPO SAMHD1 MT-CYB PPIB NDUFB4 RACGAP1 RNF213 RAD21
ACTG1 PTMA NFE2L1 RPL36AL MRFAP1 APH1A SRSF9 INSIG1 TUBA1C SP100 CCT6A LAP3 ECE1 PDCD4 CLSTN1 RPL35 SET EEF2 HMGN2 MCM7 CSRP1 CELSR1 ATP5F1E MCM4 HMGB1
TRIM14 CDK1 H2AC18 KRT8 HSPA8 NOTCH3 CENPB IRF9 ABHD12 ZNFX1 VMP1 TPX2 PARP10 IFI44L SACK1H

Experiment: HOXA11 SIRNA MCF7 HUMAN GSE79586 RNASEQ UP
